# CPC006 SW620 6H-BRD-A41451487-160.0

Organism: Homo sapiens
Source: Enrichr library LINCS L1000 Chem Pert
Set type: genes differentially expressed after treatment with a drug or compound
Resource: https://clue.io/

Up-regulated or higher (42):
- AAK1 (AP2 associated kinase 1)
- ADH5 (alcohol dehydrogenase 5 (class III), chi polypeptide)
- APEH (acylaminoacyl-peptide hydrolase)
- APOC4 (apolipoprotein C4)
- APRT (adenine phosphoribosyltransferase)
- ASGR2 (asialoglycoprotein receptor 2)
- ASRGL1 (asparaginase and isoaspartyl peptidase 1)
- AURKA (aurora kinase A)
- BRCA2 (BRCA2 DNA repair associated)
- CAT (catalase)
- CD68 (CD68 molecule)
- CDH3 (cadherin 3)
- CDHR1 (cadherin related family member 1)
- CDK6 (cyclin dependent kinase 6)
- CLBA1 (clathrin binding box of aftiphilin containing 1)
- DDR2 (discoidin domain receptor tyrosine kinase 2)
- DNTTIP2 (deoxynucleotidyltransferase terminal interacting protein 2)
- EDA (ectodysplasin A)
- EIF4B (eukaryotic translation initiation factor 4B)
- EMC7 (ER membrane protein complex subunit 7)
- ERBB3 (erb-b2 receptor tyrosine kinase 3)
- ERLIN1 (ER lipid raft associated 1)
- HNRNPA3 (heterogeneous nuclear ribonucleoprotein A3)
- HSD17B11 (hydroxysteroid 17-beta dehydrogenase 11)
- KCNJ12 (potassium inwardly rectifying channel subfamily J member 12)
- KCNK5 (potassium two pore domain channel subfamily K member 5)
- KIF15 (kinesin family member 15)
- L1CAM (L1 cell adhesion molecule)
- MIR9-1HG (MIR9-1 host gene)
- NPM1 (nucleophosmin 1)
- POLR1HASP (POLR1H antisense, pseudogene)
- PPCDC (phosphopantothenoylcysteine decarboxylase)
- PRPF18 (pre-mRNA processing factor 18)
- RFX5 (regulatory factor X5)
- SNCA (synuclein alpha)
- SPR (sepiapterin reductase)
- TCF12 (transcription factor 12)
- TLE6 (TLE family member 6, subcortical maternal complex member)
- TSR3 (TSR3 ribosome maturation factor)
- ZBTB3 (zinc finger and BTB domain containing 3)
- ZNF83 (zinc finger protein 83)
- ZNF839 (zinc finger protein 839)

Down-regulated or lower (38):
- NR3C1 (nuclear receptor subfamily 3 group C member 1)
- PIN1 (peptidylprolyl cis/trans isomerase, NIMA-interacting 1)
- BRD4 (bromodomain containing 4)
- AGL (amylo-alpha-1,6-glucosidase and 4-alpha-glucanotransferase)
- EPOR (erythropoietin receptor)
- ARIH1 (ariadne RBR E3 ubiquitin protein ligase 1)
- CPNE6 (copine 6)
- NALF2 (NALCN channel auxiliary factor 2)
- ICAM1 (intercellular adhesion molecule 1)
- CYP51A1 (cytochrome P450 family 51 subfamily A member 1)
- DDX47 (DEAD-box helicase 47)
- SLC14A2 (solute carrier family 14 member 2)
- ALDH7A1 (aldehyde dehydrogenase 7 family member A1)
- DYNLL1 (dynein light chain LC8-type 1)
- DMWD (DM1 locus, WD repeat containing)
- NPAS1 (neuronal PAS domain protein 1)
- NRSN2 (neurensin 2)
- DLEC1 (DLEC1 cilia and flagella associated protein)
- CPOX (coproporphyrinogen oxidase)
- C1orf35 (chromosome 1 open reading frame 35)
- ERG (ETS transcription factor ERG)
- NOSIP (nitric oxide synthase interacting protein)
- ATG14 (autophagy related 14)
- DRD1 (dopamine receptor D1)
- CENPS (centromere protein S)
- COPS8 (COP9 signalosome subunit 8)
- BACE2 (beta-secretase 2)
- KCNK7 (potassium two pore domain channel subfamily K member 7)
- CMAS (cytidine monophosphate N-acetylneuraminic acid synthetase)
- NTRK2 (neurotrophic receptor tyrosine kinase 2)
- BMP10 (bone morphogenetic protein 10)
- MTCL1 (microtubule crosslinking factor 1)
- APBA1 (amyloid beta precursor protein binding family A member 1)
- GPD2 (glycerol-3-phosphate dehydrogenase 2)
- CXCR5 (C-X-C motif chemokine receptor 5)
- PYGL (glycogen phosphorylase L)
- CLDN15 (claudin 15)
- CCDC25 (coiled-coil domain containing 25)
